Organism: Homo sapiens
Source: Harmonizome dataset CM4AI KOLF21J CRISPRi Gene Perturbation Atlas
Set type: gene perturbation
Association: gene-gene perturbation associations by differential expression of gene A following perturbation of gene B
Measurement: gene expression by RNA-seq

Increased expression (279):
OR5H6, CRB1, MUC1, TMEM151A, HES4, PNMA5, TNFSF15, AZGP1, CSH1, FRMD1, PROB1, PTH2, RSPO2, ADH1A, SLC16A11, SLC16A10, OR2A7, SYCP1, SIX1, CFAP70, ALK, EGFLAM, ZNF740, TXLNB, FGF21,
FAM167A, IGFL3, CD1D, JUND, ASPA, MFAP4, ALPK2, C1R, SLC44A4, PTK6, ATOH7, AVP, BMP2, MYO16, ATG4A, THSD1, CYP27B1, CSNK2A3, SNTG2, MPP4, OR1D2, NUDT18, KCNRG, TRIM77, MKX,
ASMT, ADAMTSL4, GADL1, NOTUM, B3GALT2, GNAT2, HPGD, MOGAT3, KIAA2012, MAGED4, SLC22A6, SPMIP9, GGTA1, NIBAN3, SQOR, H2BC1, NFIX, PSPN, SPATS1, GBP3, CCER2, PIP5K1A, MGAT4C, UNC5CL, TMEM276-ZFTRAF1,
CCN3, LORICRIN, CSP2, LOC124904542, LOC124902436, H4C15, TMEM238L, ACP7, CIBAR2, MUCL3, TEX13C, CHCT1, DEFB131B, CFAP141, DNAAF8, OTOR, FMO3, KLB, FAM174A, ZNF575, ZNF570, TMCO2, MSX1, TMEM233, C10orf67,
ANXA13, THPO, PCDHB12, GGT5, GGT7, GDA, TLR3, TFEB, ACSL6, TNFSF8, CMKLR1, F5, LTF, PBRM1, OOSP2, NR0B1, GJD3, SPDYE16, PRRT4, LEF1, AWAT2, MTNR1B, FAM9B, CHRFAM7A, S100A14,
AQP9, CXCR2, RTBDN, OAZ3, RBCK1, SULT2A1, TPSB2, NPFFR2, CD53, CBX4, HSD17B2, RANBP3L, CLDN34, DYDC1, SUPT20HL1, CMTM2, ERMN, BAIAP3, ACOX2, CCDC154, LRRC46, KCNK3, KCNK9, ZNF136, AKR1B15,
APLNR, CKLF, MRLN, TBXA2R, DRD3, MYLK2, EFCAB12, RASA4, ESPNL, IL27, ABI3, RAB33B, NICN1, GJC2, CCDC178, GALNTL5, RAD9B, CFB, PFN4, TMPPE, NLGN4X, RUMY3, RRH, DSC1, TEKT1,
FBXO47, KLK7, HK2, BEAN1, NEIL1, TF, GLRB, PTHLH, SLC6A20, CCDC159, SMYD1, CARD6, CYSRT1, LAG3, SLC30A10, FADS6, STOML3, EPO, ERAP2, CLEC2B, ZNF319, PRSS22, PFKFB1, NIPSNAP1, AQP1,
BPIFC, AGBL1, SCIN, TMPRSS13, KCNJ10, CHRDL2, HRC, TECTA, HSF5, SLC51B, ICAM5, RERGL, NPB, SLC25A24, RBP2, NAV3, SHOX, AOC1, APOL6, NAP1L5, SGCA, DNAJC22, AJUBA, PIGL, THAP3,
RIPOR2, DUSP8, SLC25A45, LRRC63, FAM13C, CARD10, TMED2, HABP4, SLC35C1, C9orf153, MAP4K1, LTBR, CCDC18, MEST, NPC2, ZMYND19, CWF19L2, WDHD1, LPAR1, MCTS1, SLC7A3, MGME1, SGMS1, TOR1AIP1, PDZD11,
FBXO8, COLEC12, CSNK2A1, DERL2, ATOX1, TTLL7, CHST6, TARS3, USP28, CDKN1C, FAM120AOS, ZSWIM4, SETD2, CYP19A1, SIPA1L3, ZNF653, OTUD7A, DCTN5, MRTFB, SNX1, CCDC138, DDX41, MFGE8, SLC35E2B, ZNF594,
NAGPA, SIRAL1, SNX7, PTCD3

Decreased expression (145):
ZNF804A, USF1, OR2A42, RUFY4, BTK, PCDHGB7, EGFL8, OGDHL, RAD21L1, RGS19, TUBA8, DYDC2, AP5S1, PABPC4L, TULP2, GABRA2, PAPPA2, ENC1, SPAG1, DYRK4, SLIT1, RUVBL2, TNS2, PGM5, ARRDC2,
SDF2, BHLHE40, HAUS6, ZBED6, TMEM86B, PKHD1L1, COL7A1, FOXL2, CSGALNACT1, MOSPD1, GPR34, C3orf62, SLC25A34, CARNMT1, SPATA12, MIGA1, MPHOSPH6, ACSS1, UNC5A, ZPBP, SPACA9, C17orf114, ASRGL1, CPEB2, INHA,
NDRG2, PPP2R5B, PCDHB10, CXCL14, OSCAR, PPIL6, SCARF1, PABPC5, SCUBE3, BLNK, SEMA3B, PCDHA13, EFNA1, MRPS21, IFT122, SNX32, XKR8, DDIT3, OTUD3, IFNAR2, RANBP3, ZFYVE9, ZNF528, HTR3A, BGLAP,
EML6, NIPA1, PHF14, TATDN3, TIPIN, TTF2, SAMD1, LRSAM1, VPS26C, EXOSC9, DDX5, CHST12, DPH3, CDHR3, ZNF606, TIMM23, NUDT10, MTHFSD, ZNF219, ZNF555, OAZ1, PSKH1, NLRP12, U2AF1, ABHD12B,
TUBGCP6, GABRA5, EPG5, COG8, ELP6, KLF16, PGCKA1, UPF3B, AGO2, CITED4, RPL31, LONP2, NCK1, PALM3, GATAD2B, NDUFAF4, AP5M1, CHRAC1, FOXP4, C5orf63, MANF, AAAS, ZNF451, SRP9, MRM2,
RPL39, YTHDF1, HMGN4, JAG2, CAB39L, POU2AF3, DCLK2, RIBC2, CCL28, PPP1R36, S1PR5, ZFP69, TTC21A, PPEF1, CATSPER4, DRP2, TIE1, RNF121, PDLIM3, ZNRF2

Gene list: FANCD2
Fanconi anemia, complementation group D2. The Fanconi anemia complementation group (FANC) currently includes FANCA, FANCB, FANCC, FANCD1 (also called BRCA2), FANCD2, FANCE, FANCF, FANCG, FANCI, FANCJ (also called BRIP1), FANCL, FANCM and FANCN (also called PALB2). The previously defined group FANCH is the same as FANCA. Fanconi anemia is a genetically heterogeneous recessive disorder characterized by cytogenetic instability, hypersensitivity to DNA crosslinking agents, increased chromosomal breakage, and defective DNA repair. The members of the Fanconi anemia complementation group do not share sequence similarity; they are related by their assembly into a common nuclear protein complex. This gene encodes the protein for complementation group D2. This protein is monoubiquinated in response to DNA damage, resulting in its localization to nuclear foci with other proteins (BRCA1 AND BRCA2) involved in homology-directed DNA repair. Alternative splicing results in two transcript variants encoding different isoforms. [provided by RefSeq, Jul 2008] (NCBI Entrez Gene Database, 2177)
